BD-63-KJ69_0.01uM
Homo sapiens, Harmonizome dataset NIBR DRUG-seq U2OS MoA Box Gene Expression Profiles

Dose=0.01uM, Calcipotriene, Vitamin D analog targeting BGLAP, VDR (Novartis, 5288783)

Link: https://pubchem.ncbi.nlm.nih.gov/compound/5288783
Set type: drug perturbation
Association: gene-drug perturbation associations by differential expression of gene following drug perturbation
Measurement: gene expression by RNA-seq

Increased expression (7):
ALDH7A1, GNG5, MYL2, EIF3F, MTHFD1, TRMT112, CIDEC

Decreased expression (8):
- CSNK1G1 (casein kinase 1 gamma 1)
- GGH (gamma-glutamyl hydrolase)
- NOL7 (nucleolar protein 7)
- SUGT1 (SGT1 assembly cochaperone of MIS12 kinetochore complex)
- TNFAIP8L2-SCNM1 (TNFAIP8L2-SCNM1 readthrough)
- VSIG10 (V-set and immunoglobulin domain containing 10)
- SELENOW (selenoprotein W)
- DBF4 (DBF4-CDC7 kinase regulatory subunit)
